# CPC006 VCAP 6H-pac 1-10.0

Organism: Homo sapiens
Source: Enrichr library LINCS L1000 Chem Pert
Set type: genes differentially expressed after treatment with a drug or compound
Resource: https://clue.io/

Up-regulated or higher (82):
CD300A, HADHA, DFFB, SLC2A6, BRAP, TANK, SPAG7, WASHC3, DCK, PRCP, GHR, TBXA2R, SIRT3, APC2, USP15, TLCD3A, C19orf53, CDC42BPA, ACVR1, PDGFRA, PHKA1, GADD45B, AASS, LMF2, MEST,
DSP, DCHS1, FAIM, GP6, EPS8L2, CD93, KIR2DS5, RAP1GAP, ABCA4, EDDM3B, SEC63, CBLL1, PAX4, ADCY2, AKAP9, COL19A1, KLHL21, PPIC, STAT3, GABRB3, APC, ISL1, ATP2B3, CPD, ESYT1,
FBXL12, ERAL1, CASC3, FLJ42627, ADH5, APOOL, GTPBP1, AKR1C3, ELK4, HTR3A, C11orf71, INPP5D, CTDSPL, IFT122, NKAPD1, CTDSP2, CEP76, DCAF11, JPT2, ZC3H7B, PLCE1, IDH2, TCP11L1, CTNNA1, PTN,
ETAA1, CYP4F11, APOA1, CDC25B, KATNA1, GRN, CST8

Down-regulated or lower (62):
AHCYL2, AIF1, AK2, ANKRD27, APAF1, APOE, ARHGAP25, ARHGEF40, ASB1, ATP5MJ, BAD, BCAR3, BCAT1, BCR, BTN3A1, C10orf95, CALU, CASP10, CCL17, CD86, CHIC2, CLDN9, CLPP, CNTNAP2, DMP1,
DPYSL3, DYRK2, EGFR, ELMO1, FAM234B, FERMT2, FRAT1, FUBP1, GABRQ, GFI1B, GPATCH3, GPR25, GUCA2B, HNRNPH2, HROB, IGHM, IL16, IL17RC, IL1R1, ITGB5, KAZN, KIFC3, KRIT1, LOX, LSR,
MYL9, NNT, NPEPL1, OXCT1, PRUNE1, PSME2, REEP4, RPN1, STAT5B, TANC2, TFDP1, YRDC
